# BRD-K49328571_dasatinib_HS578T_24_h_1.11_um

Organism: Homo sapiens
Source: Harmonizome dataset LINCS L1000 CMAP Signatures of Differentially Expressed Genes for Small Molecules
Set type: small molecule perturbation
Association: gene-small molecule associations by differential expression of gene following small molecule perturbation
Measurement: gene expression by L1000 assay

Increased expression (184):
1060P11.3, A2M, ADAMTS5, ADIRF, ADO, AIM2, AKR1C3, ANGPTL2, ANK2, ANK3, AREG, ARHGEF3, ASMTL, ASPN, ASS1, ATP2B1, BBX, BCL11A, BCL6, BEX3, BHLHE41, BPHL, BTG2, CCNG1, CCNG2,
CDC14B, CDC25B, CDH11, CDK19, CEACAM1, CEACAM5, CEACAM6, CEBPD, CFB, CFI, CHI3L1, CHL1, COL6A3, COLEC12, COX7C, CPS1, CPVL, CRABP1, CSF1R, CST1, CST3, CTSA, DENND1B, DPP4, DPT,
DUSP4, EGR1, EGR3, ENPP2, ETV1, F13A1, FABP4, FABP6, FAM13A, FGFR2, FOS, FOXC1, FOXO4, FZD5, GATA3, GDF15, GLUL, GOLGA8A, GOLGA8B, GPC4, GPNMB, GRB7, GULP1, GUSBP3, H2AC6,
HGF, HMGN4, HMOX1, HNRNPD, HOXD1, HP, HPGD, IFITM1, IL7, IRS1, ITM2B, ITM2C, ITPRID2, KCNJ15, KCNMA1, KIZ, KRAS, KRT20, LAMP2, LGR4, LMO3, LPAR6, LXN, MACIR, MAF,
MAFB, MAN1A1, MAN2A1, MAPKAPK2, MDFIC, MINDY1, MS4A4A, MTMR11, MTSS1, MUC5B, MXI1, MYO6, NCALD, NCOA3, NDRG1, NELL2, NPTX2, NPY1R, NRN1, PAM, PAN2, PCLO, PGAP1, PLAAT4, PLBD1,
PLCB1, PLEKHA5, PLS1, PPL, PROM1, PSD3, PTN, QPCT, RAP2A, RNF128, RPA2, RPL31, RRAGD, RUFY3, S100A8, SATB1, SCGB1D2, SELENOP, SEMA6A, SERPINF1, SFXN3, SH3BGRL, SH3BP5, SLC26A2, SLC5A3,
SLC7A8, SOX4, SOX9, SPINK1, SPINT1, SPON2, SPRY2, ST3GAL5, STC1, TCN1, TENT5A, TFF1, TFF3, TFPI, TGFBR2, TGFBR3, THBS2, TMT1A, TNFSF10, TOX3, TPP1, TRIB2, TRIM2, TSPAN12, UST,
VAT1, VAV3, VCAN, WWP1, YPEL5, ZCCHC24, ZNF277, ZNF292, ZNF91

Decreased expression (125):
- ACTA1 (actin alpha 1, skeletal muscle)
- ACTC1 (actin alpha cardiac muscle 1)
- ALCAM (activated leukocyte cell adhesion molecule)
- ANP32E (acidic nuclear phosphoprotein 32 family member E)
- ANXA3 (annexin A3)
- ARF1 (ARF GTPase 1)
- ATF5 (activating transcription factor 5)
- ATP1B1 (ATPase Na+/K+ transporting subunit beta 1)
- AXL (AXL receptor tyrosine kinase)
- CAVIN1 (caveolae associated protein 1)
- CCNA2 (cyclin A2)
- CCNB2 (cyclin B2)
- CCND1 (cyclin D1)
- CD24 (CD24 molecule)
- CD69 (CD69 molecule)
- CDC20 (cell division cycle 20)
- CDC25A (cell division cycle 25A)
- CDC42 (cell division cycle 42)
- CDC6 (cell division cycle 6)
- CENPU (centromere protein U)
- COL5A1 (collagen type V alpha 1 chain)
- COTL1 (coactosin like F-actin binding protein 1)
- CPM (carboxypeptidase M)
- CSE1L (chromosome segregation 1 like)
- CSRP1 (cysteine and glycine rich protein 1)
- CTPS1 (CTP synthase 1)
- CYCS (cytochrome c, somatic)
- DDX3Y (DEAD-box helicase 3 Y-linked)
- DKK1 (dickkopf Wnt signaling pathway inhibitor 1)
- DSP (desmoplakin)
- DTL (denticleless E3 ubiquitin protein ligase adapter)
- ECT2 (epithelial cell transforming 2)
- EIF5A (eukaryotic translation initiation factor 5A)
- ENO1 (enolase 1)
- FEN1 (flap structure-specific endonuclease 1)
- FGF2 (fibroblast growth factor 2)
- FILIP1L (filamin A interacting protein 1 like)
- FLNA (filamin A)
- FOSL1 (FOS like 1, AP-1 transcription factor subunit)
- FOXM1 (forkhead box M1)
- GADD45B (growth arrest and DNA damage inducible beta)
- GALE (UDP-galactose-4-epimerase)
- GBP1 (guanylate binding protein 1)
- GINS2 (GINS complex subunit 2)
- GPM6B (glycoprotein M6B)
- HAT1 (histone acetyltransferase 1)
- HSPA2 (heat shock protein family A (Hsp70) member 2)
- IFRD2 (interferon related developmental regulator 2)
- IGKC (immunoglobulin kappa constant)
- IGKV1-5 (immunoglobulin kappa variable 1-5)
- IL32 (interleukin 32)
- INHBA (inhibin subunit beta A)
- KLC1 (kinesin light chain 1)
- KPNA2 (karyopherin subunit alpha 2)
- KRT14 (keratin 14)
- KRT17 (keratin 17)
- KRT18 (keratin 18)
- KRT5 (keratin 5)
- KRT7 (keratin 7)
- KRT81 (keratin 81)
- LBR (lamin B receptor)
- MACF1 (microtubule actin crosslinking factor 1)
- MAFF (MAF bZIP transcription factor F)
- MCAM (melanoma cell adhesion molecule)
- MCM10 (minichromosome maintenance 10 replication initiation factor)
- MCM2 (minichromosome maintenance complex component 2)
- MCM3 (minichromosome maintenance complex component 3)
- MCM5 (minichromosome maintenance complex component 5)
- MELK (maternal embryonic leucine zipper kinase)
- MRPS7 (mitochondrial ribosomal protein S7)
- MSX1 (msh homeobox 1)
- MYCBP (MYC binding protein)
- NET1 (neuroepithelial cell transforming 1)
- NUP85 (nucleoporin 85)
- OXTR (oxytocin receptor)
- PAICS (phosphoribosylaminoimidazole carboxylase and phosphoribosylaminoimidazolesuccinocarboxamide synthase)
- PCNA (proliferating cell nuclear antigen)
- PDAP1 (PDGFA associated protein 1)
- PEX11A (peroxisomal biogenesis factor 11 alpha)
- PGAP3 (post-GPI attachment to proteins phospholipase 3)
- PLAC8 (placenta associated 8)
- PLOD2 (procollagen-lysine,2-oxoglutarate 5-dioxygenase 2)
- POLE2 (DNA polymerase epsilon 2, accessory subunit)
- PPP1R1A (protein phosphatase 1 regulatory inhibitor subunit 1A)
- PPP1R3C (protein phosphatase 1 regulatory subunit 3C)
- PRDX1 (peroxiredoxin 1)
- PRPF4 (pre-mRNA splicing tri-snRNP complex factor PRPF4)
- PRSS23 (serine protease 23)
- PSMC3IP (PSMC3 interacting protein)
- PSMD3 (proteasome 26S subunit, non-ATPase 3)
- RAD51 (RAD51 recombinase)
- RFC2 (replication factor C subunit 2)
- RRM2 (ribonucleotide reductase regulatory subunit M2)
- SCGB2A1 (secretoglobin family 2A member 1)
- SERPINE1 (serpin family E member 1)
- SLC16A3 (solute carrier family 16 member 3)
- SLC1A4 (solute carrier family 1 member 4)
- SLPI (secretory leukocyte peptidase inhibitor)
- SMURF2 (SMAD specific E3 ubiquitin protein ligase 2)
- SRSF1 (serine and arginine rich splicing factor 1)
- STAT1 (signal transducer and activator of transcription 1)
- STK10 (serine/threonine kinase 10)
- STMN1 (stathmin 1)
- TACSTD2 (tumor associated calcium signal transducer 2)
- TAGLN (transgelin)
- TAGLN2 (transgelin 2)
- TK1 (thymidine kinase 1)
- TNFRSF12A (TNF receptor superfamily member 12A)
- TNNC1 (troponin C1, slow skeletal and cardiac type)
- TPM1 (tropomyosin 1)
- TPM2 (tropomyosin 2)
- TPM4 (tropomyosin 4)
- TRIP13 (thyroid hormone receptor interactor 13)
- TUBA4A (tubulin alpha 4a)
- TUBB (tubulin beta class I)
- TUBB2A (tubulin beta 2A class IIa)
- TUBB3 (tubulin beta 3 class III)
- TUBB4B (tubulin beta 4B class IVb)
- TUBB6 (tubulin beta 6 class V)
- TUBG1 (tubulin gamma 1)
- TYMS (thymidylate synthetase)
- UAP1 (UDP-N-acetylglucosamine pyrophosphorylase 1)
- UBE2S (ubiquitin conjugating enzyme E2 S)
- YWHAE (tyrosine 3-monooxygenase/tryptophan 5-monooxygenase activation protein epsilon)
- ZDHHC6 (zDHHC palmitoyltransferase 6)
